# Top Oligodendrocyte-Enriched Genes In Humans And Mice PMID29892006

Organism: Mus musculus
Source: Enrichr library HDSigDB Mouse 2021
Set type: gene signatures collected for Huntington's disease research
Resource: https://www.hdinhd.org/

Genes (966):
Crtac1, Cnp, Gstm7, Fam13c, Onecut2, Fyn, Prkacb, Cnksr3, Gng11, Tmem258, Fbxl5, Faim2, Sez6l2, Fbxo7, Mapk3, Endod1, Lpar1, Dock5, Fabp5, Dpysl2, Kif1a, Vldlr, Snx33, Pmvk, Vamp3,
Wipi1, Acss2, Snx6, Adi1, Tmem14a, Pip4k2a, Fah, Anks1b, Bcar1, Tmeff1, Rffl, S100a16, Gca, Gstz1, Ssh3, Ptgds, Ldlr, Rasal1, Fign, Ermn, Cdc42se2, Clmn, Dst, S100a6, Chst5,
Mtmr10, Dct, Taf9b, Nckap5, Fdps, Aacs, Megf9, Dusp10, Tnni1, Abca2, Enpp6, Amd1, Dipk1a, Cercam, Dpy19l1, Itgb4, Hsd17b12, Nek3, Bcl2l2, Pacsin3, Prima1, Ints4, Tex2, Slc25a1, Secisbp2l,
Dip2b, Plcl1, Paqr6, Erg28, Rbm11, Plat, Glrb, Echdc1, Aga, Aktip, Lss, Gde1, Olig2, Pde1c, Tspan15, Pkd2l1, Tmbim1, Hsd17b7, Ppp1r16b, Taldo1, Kazn, Dixdc1, Dusp15, Pgap1, P3h4,
Idi1-ps1, Ldlrap1, Fasn, Slain1, Trim13, Epn2, Apbb1, Cntn2, S1pr5, Vmp1, Stmn4, Stambp, Pstpip2, Dapk2, Phgdh, Nsdhl, Gjc2, Zdhhc14, Pim3, Gjc3, Mpp2, Nkain2, Litaf, Klhl4, Arsg,
Rhpn2, Msmo1, Fnta, Papss1, Mapt, Mast3, Ddx1, Tubb4a, Elovl1, Gria4, Wnt3, Prrg1, Mag, Pogk, Kcna1, Edil3, Dipk2a, Rab39b, Limch1, Unc5b, Abtb2, Gamt, Mindy1, Nkd1, Clcn3,
Sox8, St18, Ube2d1, Ptp4a1, Mtf1, Ankrd13a, Gjb1, Aamdc, Gab1, Atp11a, Mturn, Creb5, Enpp4, Hhatl, Adam22, Cryab, Itgb3bp, Cd9, Tuba1b, Pafah1b2, Ndst1, Lamp2, Dnm3, Arhgef37, Spsb1,
Aspa, Fdft1, Pcyt2, Amer2, Lamp1, Igsf11, Sp7, Kcnh8, Piezo2, Rhou, Snx1, Tbc1d10b, Lrrn1, Mcam, Plxnb1, Rftn1, Rnf130, Cpox, Dock10, Gpt, Tmem81, Adamtsl4, Sack1d, Pou3f3, Ncam2,
Fam53b, Dact3, Emilin2, Pcsk6, Fam229b, Pld1, Sema4d, Il1rap, Pcdh15, Slc25a27, Hecw2, Zdhhc12, Ankib1, Cipc, Ankrd46, Abl1, Rgs3, Nkain1, Ebp, Hapln2, Cilk1, Gas7, Itpk1, Arap2, Gnai1,
Capn5, Rassf2, Prune2, Zeb2, Gkap1, Kcnmb4, Retreg1, Plekhb1, Insm1, Ptk2, Glod4, Arpc1a, Map6d1, Polr3e, Tmem144, Vps37c, Amotl2, Ndufaf2, Il23a, Arl2, Ppp1r21, Ncmap, Rasgef1b, Rdx, Tulp4,
Plekhh2, Phyhipl, Paqr8, Ldlrad3, Ccp110, Ankrd28, Apbb2, Cpd, Mtmr2, Ly6g6f, Specc1, Tmem117, Prkcz, Kbtbd3, Farp2, Chadl, Smtnl2, Olig1, Prox1, Spock1, Usp54, Gpm6b, Sec11c, Asb1, Slc24a2,
Gnao1, Hspa2, Tmem123, Fn3k, Shc4, Mrpl10, Marchf8, Pigz, Agpat4, Prr18, Spacdr, Sptssa, Fbxo36, Ypel2, Mid1ip1, Nde1, Fech, Adam9, Exoc6b, Rnf13, Shisa4, Sort1, Prr5l, Rnf5, Tprn,
Cdc42ep1, Nalcn, Frmd4b, Rnf220, Reep3, Tmprss5, Luzp2, Arc, Mobp, Sertad3, Slpi, Far1, Dnajc18, Lhfpl3, Cldn11, Cobl, Myo18a, Sec14l5, Frmd8, Nkx2-2, Tmtc2, Cuedc1, Tmcc1, Cldnd1, Map7,
Pex5l, Ttll5, Zc4h2, Nlgn1, Fgf1, Cntn1, Galnt6, Rap1gds1, Trpv3, Narf, Tle6, Il17rb, Reep5, Sptlc2, Gnptab, Nacc2, Ttl, Zcchc24, Acot7, Plaat3, Lpgat1, Nol3, Efs, Actr1a, Nxpe3,
Rhbdl2, Dnajc24, Matn1, Gins4, Dock9, Kiz, Ptprd, Efna1, Neu4, Pde8b, Jph1, Sh3bp4, Nrbp2, Sgcb, Psat1, Ndrg1, Ninj2, Itgb8, Gna12, Gprc5b, Slc6a9, Fis1, Slc35a5, Grik2, Clic4,
Jam3, Sema6a, Hcn2, Kctd4, Bmp4, Rcan2, Rapgef5, Slc9a9, Rnd2, Ddrgk1, Phlpp1, Aatk, Nfasc, Erbb3, Rab33a, Col9a3, Prtg, Kat2b, Mospd2, Aopep, B3gat1, Mpst, Lhpp, Hdac11, Wnk1,
Tecr, Bpnt1, Cdc42ep2, Gpsm2, Col9a2, Cbr1, Hr, B3galt5, Evi2a, Nmral1, Insc, Mapk8ip1, Zdhhc20, Sulf2, Aif1l, Hip1, Katnal1, Cpm, Dock1, Sh3kbp1, Zfp14, Tmem108, Gss, Tecpr2, Tlcd3a,
Septin4, Rnf7, Il1rapl1, Adamts20, Tjp2, Steap1, Carhsp1, Agtpbp1, Kank1, Gstm2, Adam19, Tmem151a, Slc12a2, Plin3, Slc31a2, Adamts4, Tm7sf3, Pip4k2c, Fa2h, Pycr2, Hsd17b4, Plekha1, Cyth1, Cacna2d4, Sptlc1,
Plpp2, Chst8, Gpd1, Shroom2, Ttll7, Ppp2r2c, Lrp1b, Kcna6, Lims2, Atg4c, Cadm4, Dlg1, Ctsk, Rtkn2, Dync1li2, Grhpr, Igsf8, Map4k4, Myrf, Hipk2, Piga, Rhog, Dhcr24, Dennd5a, Asrgl1,
Ncam1, Desi1, Tmem63a, Cers2, Wasf1, Mgat3, Degs1l, Scarb2, Gfra1, Entpd5, Smoc1, Fam171a1, Slc45a3, Map4k5, Tmem41b, Snx30, Rtkn, Mical3, Gng7, Ipo13, Rimkla, Phactr3, Rcbtb1, Rnf122, Gltp,
Enpp2, Cdh20, Dis3l2, Efcab14, Chn2, Dcaf17, Slc44a1, Tpd52, Trub2, Tjap1, Syt11, Fkbp1a, Prdx1, Fpgt, Elapor2, Etv1, St6galnac3, Nipal3, Akap6, Tmod1, Ablim2, Hid1, Mkrn3, Cnmd, Matn4,
Smco3, Sv2a, Kif6, Fmnl2, Elovl7, Larp6, Frmd5, Eml1, Bace2, Lmf1, Ank3, Tspan2, Kif21a, Chd1l, Syt9, Nectin1, Ldlrad4, Dbi, Plxnb3, Cd82, Mog, Daam2, Stmn1, Prkcq, Hmox2,
Fryl, Pla2g4a, C1galt1c1, Macir, Slc6a8, Hmgcs1, Hs3st1, Tmem229a, Rnase1, Carns1, Fam131b, S100b, Golga7, Agap1, Lrrc1, Rnaseh1, Enoph1, Slc48a1, Scrn1, Natd1, Arhgap23, Gsn, Cep72, Tmem74, Acy3,
Cdc37l1, Kctd13, Tmem278, Klk6, Fsd1l, Clip3, Nfe2l3, Tmem163, Hint3, Hhip, Rap1a, Ankrd40, B3gnt9, Bin1, Fnbp1, App, Tnr, Stn1, Cldn14, Scrg1, Cmtm5, Hip1r, Gstp1, Olfml1, Slc35a2,
Nt5e, Slc22a17, Ddc, H2bc15, Elavl3, Usp31, Arhgef2, Pls1, Bpnt2, Btbd16, Gng8, Cfl2, Adcy5, Pik3c2b, Acaca, Dpyd, Adipor2, Sh3d19, Cdr2l, Atp9a, Dusp26, Rab11fip4, Wnt3a, Grm3, Myo1d,
Lgi3, Ndp, Nacad, Phlda3, Pde6d, Sorcs1, Eml2, Dhfr, Gpr62, Snx27, Sez6l, Map1a, Ell2, Dhcr7, Ermp1, Arrdc3, Eps15, Rftn2, Kmt5a, Tppp, Kif13a, Srcin1, Syne3, Map7d1, Cc2d1b,
Inf2, Gpr15, Serinc5, Rnf144a, Pde4b, Dync1i2, Kif1b, Nipal4, Nipa1, Git1, Dscam, Gpr17, Ppp2r3a, Fam98a, Csrp1, Abhd4, Stam, Hdhd2, Septin2, Jakmip3, Pde8a, Reps2, Ano4, Dennd11, Dnajb2,
Cdk19, Rap2a, Usp30, Grb14, Sccpdh, Sbf1, Septin7, Dusp7, Kctd3, Atp10b, Pkp4, Sqle, Lrrtm2, Smim1, Rhobtb3, Ptprf, Cpeb2, Myo6, Tmem132b, Fktn, Cadm2, Ddr1, Lcorl, Myh14, Rap1gap,
Cyp20a1, Fam107b, Aldh3b1, Spock3, Bcat1, Kndc1, Sema3d, Nkx6-2, Ankub1, Ankrd39, Kcnk13, Jakmip2, Chst3, Sirt2, Cyp27a1, Ephb1, Tmem178b, Tesk2, Cdh19, Sbk1, Cdk18, Serpind1, Stk39, Gatm, Barx2,
Efnb3, Paip2b, Pcdh17, Npc1, Phldb1, Rtn4, Abhd17b, Folh1, Mon2, Vbp1, Mrpl48, Urm1, Mad1l1, Ralgds, Unc5c, Wrap53, Abhd5, Pcyt1b, Kcnj10, Ado, Sh3gl3, Bpgm, Tppp3, Cela1, Snx22,
Meis1, Opalin, Llgl1, Scin, Mvb12b, Parm1, Trim36, Arhgef28, Arhgef10, Elovl6, Acsl1, Qdpr, Wipf1, Hbs1l, Trim35, Strn, Ppp2r5b, Fbxo32, Sox10, Lrrc8d, Lrrc28, Plekhg3, Osbpl1a, Apod, Lap3,
Fam222a, Wscd1, Dera, Hepacam, Gipc1, Mif4gd, Rab4a, Pxk, S100a1, Neo1, Shisal1, Magt1, Dgat2, Zdhhc9, Fads6, Srd5a1, Asxl3, Dnajc6, Adora1, Pepd, Fntb, Micall1, Acy1, Ppp1r14a, Tpst1,
Pmp22, Sorbs3, Aplp1, Cndp1, Otud7b, Alad, Col11a2, Tmeff2, Klhl32, Slc35b2, Ubl3, Cdc42bpa, Ccdc89, Trim2, Sptlc3, Itch, Bfsp2, Nudt16, Rims2, Rab3ip, Omg, Ptpdc1, Anln, Fez1, Slc38a2,
Gpr37, Bace1, Tshb, Alox5, Cdk5, Tmcc3, Mbnl2, Evi5l, Atp8a1, Tfeb, Matn2, Pcdh9, Foxn2, Sc5d, Bcas1, Tmem141, Dusp16, Nol4l, Kif13b, Pllp, Psen1, Ust, Thra, Padi2, Mbp,
Tram1l1, Ptma, Gal3st1, Sgk2, Tanc1, Dcps, Pdlim2, Cyb5r2, Gng12, Cep97, Rab10, Cramp1, Tyro3, Sik3, Faah, Pacc1, Tuba1a, Csmd3, Spns2, Lancl1, Mob3b, Ptn, Tmem125, Mal, Septin8,
Lrrc8b, Galnt13, Stox2, Trim59, Bche, Xrcc3, Fam234a, Tmcc2, Ift80, Map1b, Sgce, Adap1, Tmem19, Atat1, Srpk3, Slco3a1, Tnfaip6, Rnf141, Elovl5, Ywhaq, Vxn, Lrp4, Syngr2, Ppfibp2, Pcbp4,
Megf10, Clasp2, Marcksl1, Slc22a23, Txndc16, Trnt1, Tmem98, Zcchc17, Plp1, Ldb3, Snx15, Tmod2, Pou3f1, Adamtsl1, Ctnna3, Scg5, Synj2, Sfrp1, Sema5a, Brca1, Selenow, Tgfa, Fgfr2, Sh3tc2, Bnip3l,
Fth1, Cript, Fcho1, Adamts2, Svip, Fbn2, Dbndd2, Ppp2r2a, Plekhf1, Efhd1, Erbb4, Dip2a, Schip1, Erbin, Napepld, Zfhx4, Mfsd6, Ehd3, P2rx7, Klhl2, Mpc1, Slc8a3, Pcolce2, Slc5a11, Abcg1,
Pacs2, Ggct, Nlgn3, Exd2, Kif5a, Sbds, Plekhh1, Fut8, Dlg2, Sytl2, Ccdc13, Ttyh2, Josd2, Acat2, Fam168a, Trak2

Study: PMID:29892006
